Gene list: hycanthone-4630
Species: Homo sapiens
Database: Harmonizome dataset CMAP Signatures of Differentially Expressed Genes for Small Molecules
Set type: small molecule perturbation
Association: gene-small molecule associations by differential expression of gene following small molecule perturbation
Measurement: gene expression by microarray

Increased expression (98):
- ADCY9 (adenylate cyclase 9)
- AKR1C2 (aldo-keto reductase family 1 member C2)
- AOC2 (amine oxidase copper containing 2)
- AOC3 (amine oxidase copper containing 3)
- APOLD1 (apolipoprotein L domain containing 1)
- ARHGAP35 (Rho GTPase activating protein 35)
- ARL14 (ARF like GTPase 14)
- ARTN (artemin)
- ATF5 (activating transcription factor 5)
- B9D2 (B9 domain containing 2)
- BCL2 (BCL2 apoptosis regulator)
- C1orf116 (chromosome 1 open reading frame 116)
- C2CD2L (C2CD2 like)
- CAMP (cathelicidin antimicrobial peptide)
- CBX5 (chromobox 5)
- CCDC71 (coiled-coil domain containing 71)
- CCDC85B (coiled-coil domain containing 85B)
- CDC14A (cell division cycle 14A)
- CDH4 (cadherin 4)
- CFAP69 (cilia and flagella associated protein 69)
- CNKSR2 (connector enhancer of kinase suppressor of Ras 2)
- CRHR2 (corticotropin releasing hormone receptor 2)
- CXCL2 (C-X-C motif chemokine ligand 2)
- DAZL (deleted in azoospermia like)
- DCSTAMP (dendrocyte expressed seven transmembrane protein)
- DENND3 (DENN domain containing 3)
- DGCR5 (DiGeorge syndrome critical region gene 5)
- EEIG1 (estrogen-induced osteoclastogenesis regulator 1)
- EGR1 (early growth response 1)
- FLJ11292
- GJA8 (gap junction protein alpha 8)
- GRM4 (glutamate metabotropic receptor 4)
- H3-3B (H3.3 histone B)
- HSD17B6 (hydroxysteroid 17-beta dehydrogenase 6)
- HSPA6 (heat shock protein family A (Hsp70) member 6)
- ICAM1 (intercellular adhesion molecule 1)
- IFI27 (interferon alpha inducible protein 27)
- IFI6 (interferon alpha inducible protein 6)
- IFITM1 (interferon induced transmembrane protein 1)
- IL6 (interleukin 6)
- JHY (junctional cadherin complex regulator)
- JUNB (JunB proto-oncogene, AP-1 transcription factor subunit)
- KCNJ4 (potassium inwardly rectifying channel subfamily J member 4)
- KLF4 (KLF transcription factor 4)
- LOC157562
- LOXL3 (lysyl oxidase like 3)
- MMP11 (matrix metallopeptidase 11)
- MMP9 (matrix metallopeptidase 9)
- MTMR7 (myotubularin related protein 7)
- MX1 (MX dynamin like GTPase 1)
- MYL10 (myosin light chain 10)
- MYOZ2 (myozenin 2)
- N4BP2L2 (NEDD4 binding protein 2 like 2)
- NIPAL3 (NIPA like domain containing 3)
- NR2F6 (nuclear receptor subfamily 2 group F member 6)
- NR4A2 (nuclear receptor subfamily 4 group A member 2)
- NRG1 (neuregulin 1)
- OAS1 (2'-5'-oligoadenylate synthetase 1)
- PAX2 (paired box 2)
- PAX8 (paired box 8)
- PDE4DIP (phosphodiesterase 4D interacting protein)
- PLA2G6 (phospholipase A2 group VI)
- PLEKHF1 (pleckstrin homology and FYVE domain containing 1)
- R3HCC1L (R3H domain and coiled-coil containing 1 like)
- RAD50 (RAD50 double strand break repair protein)
- RHO (rhodopsin)
- RPS6KB1 (ribosomal protein S6 kinase B1)
- RRAGD (Ras related GTP binding D)
- RS1 (retinoschisin 1)
- SENP3 (SUMO specific peptidase 3)
- SETD1A (SET domain containing 1A, histone lysine methyltransferase)
- SIRT4 (sirtuin 4)
- SLC16A6 (solute carrier family 16 member 6)
- SLC34A2 (solute carrier family 34 member 2)
- SLC7A9 (solute carrier family 7 member 9)
- SNRK (SNF related kinase)
- SOS2 (SOS Ras/Rho guanine nucleotide exchange factor 2)
- ST3GAL2 (ST3 beta-galactoside alpha-2,3-sialyltransferase 2)
- STON1 (stonin 1)
- STS (steroid sulfatase)
- TACR1 (tachykinin receptor 1)
- TAPBP (TAP binding protein)
- TCF3 (transcription factor 3)
- TGIF2 (TGFB induced factor homeobox 2)
- THSD7A (thrombospondin type 1 domain containing 7A)
- TNFAIP2 (TNF alpha induced protein 2)
- TRAFD1 (TRAF-type zinc finger domain containing 1)
- TRPM1 (transient receptor potential cation channel subfamily M member 1)
- TSC22D4 (TSC22 domain family member 4)
- UTP25 (UTP25 small subunit processome component)
- VGF (VGF nerve growth factor inducible)
- WDR62 (WD repeat domain 62)
- XYLB (xylulokinase)
- ZBTB1 (zinc finger and BTB domain containing 1)
- ZNF219 (zinc finger protein 219)
- ZNF268 (zinc finger protein 268)
- ZNF408 (zinc finger protein 408)
- ZNF646 (zinc finger protein 646)

Decreased expression (97):
ABCG2, ALG12, ASB7, B4GALNT1, BDH1, BIN3, CAPN15, CD72, CDH7, CENPE, CHMP6, CHRM3, CINP, CLCN5, CRYBB2P1, CTSF, DCAF13, DEF6, EFNA3, ENTPD3, FAM114A2, FANCE, FILIP1L, GNA14, GNAZ,
GNB1L, GTF2I, H1-0, H1-3, H1-4, H2AC14, HAS2, HEMK2, HMGA2, HS3ST3A1, IL32, INPP5A, KCTD20, KLHL28, KPNA5, KRT8P12, LINC00597, LMNB1, MAD1L1, MAGEH1, MAP3K20, MAP3K7CL, MBTPS2, MRPL41, MSL1,
MYO1F, MYOZ1, NDP, NEDD4, NHEJ1, NPPB, NR1H4, OLFM4, OR1G1, OR7E47P, OSGEPL1, OSMR, PDE8B, PDK4, PGGT1B, PODXL2, PPP1R3C, PPP4R3B, PRM2, PRPH, PTGS2, PTTG2, PWAR5, PYCR3, RSAD1,
SAYSD1, SCGB2A2, SNAPC4, SOBP, SP140L, STAG3, STEAP4, SYTL2, TAF15, TEDC2, TFAP4, TMEM209, TOM1, TRIM68, TSNAXIP1, WDR33, XRCC3, ZC3H3, ZFP30, ZKSCAN3, ZNF215, ZNF227
